Organism: Homo sapiens
Source: Enrichr library LINCS L1000 Chem Pert
Set type: genes differentially expressed after treatment with a drug or compound
Resource: https://clue.io/

Up-regulated or higher (95):
ACTG1, ADCY9, AGER, AHCYL2, AKAP13, ALDH3A2, ANGPT2, AP2B1, AQP4, ARHGAP19, ATXN2L, BCKDHB, BCL6, BEGAIN, BMERB1, BTN3A1, C2CD2L, CAPN9, CASQ2, CBLL1, CCND1, CDH6, CDKL3, CHRNA2, CIB2,
COCH, CPSF7, CTNNA1, CYP1A2, DCAF11, DICER1, DOCK2, DOCK6, DPT, DRD1, DYNC1LI2, E2F1, EID1, ENTPD4, FEN1, FLNA, FLT1, IER3IP1, IFI44L, IGF2R, IGFALS, IL16, IL22RA1, IL27RA, IQCC,
ITGA10, ITGA7, ITPR1, IVD, JUN, KAZN, KHDRBS3, KIF22, KLK13, LDB1, LPCAT4, MAP2K2, MEIS3P1, MLN, MSX1, MTMR7, NBR1, NOX1, NPAS1, NPAS2, NPY, NR4A3, NRP1, NRSN2, OPTN,
PATJ, PHC1, PMS2P1, PPFIBP2, PPIA, PPP1R7, PROM1, PRPSAP2, PTMA, PTPN22, RADX, RETSAT, RIPOR1, SEC63, TG, TGM2, TM4SF1, TMEM156, WFDC8, XK

Down-regulated or lower (207):
AASS, ABCA5, ABCC2, ABCC3, ABCF1, ABHD2, ACAA1, ACADL, ACTB, ADAM22, ADAM23, ADH5, AGK, AGRP, AIDA, AIP, ALX3, AMACR, AMDHD2, ANGPTL2, ANKRD10, ANKRD36BP2, ANKRD55, ANO1, ANO2,
ANXA4, ANXA5, AOC4P, APEH, APPL2, AQP1, AQP8, ARHGAP25, ARHGAP35, ARHGAP44, ARID5B, ARL4D, ARL6IP1, ARPC2, ARRB2, ARSL, ASB1, ATP8A1, ATP8B4, ATXN7L1, AUH, AUP1, AURKA, BBIP1, BCR,
BHLHE40, BMP7, BMS1, BNIP3L, BPI, BSPRY, BTG3, CA4, CALCA, CALM1, CALU, CARMIL1, CASP10, CASP3, CBR3, CCDC30, CCDC33, CCHCR1, CCL5, CCN2, CCND3, CCR2, CCR9, CCT8, CDC25B,
CDHR1, CDKN1C, CENPC, CES2, CFLAR, CHTOP, CLU, COL6A1, COL9A2, CRIM1, CSTF1, CSTF2T, CTF1, CTRL, CYBB, CYLD, CYP27B1, CYP3A43, DAP, DARS1, DAXX, DBI, DCLK2, DDX10, DDX3X,
DDX4, DEPDC1, DEPDC5, DERA, DHTKD1, DICER1, DIP2C, DMAC2L, DNAJA3, DNAL4, DNM1, DOC2B, DPP6, DYNLT1, EDNRB, EED, EGFL6, EGFR, ELAC1, EML3, EVL, FAM149B1, FKBP4, FLAD1, FNBP1,
FOXC2, FOXO1, FPR3, FTCD, FUT3, FZD8, GALNT11, GINS4, GJB1, GLI2, GMPPA, GOLGA2, GOLPH3L, GRB10, GSK3A, GTF3C5, GUCA1A, HAND2, HCG4B, HDAC6, HDGFL3, HEG1, HFE, HIF1AN, HLA-C,
HROB, HS3ST1, HSD17B11, HSF1, HSP90AB1, HSPH1, HTATSF1, ICAM1, IGHM, INPP1, ITFG2, JADE2, JMJD6, JPT2, KAT6A, KHDC4, KIF14, KLHL21, LOC1720, LPGAT1, MAP2K5, MAPKAPK2, MTERF3, NNT, NPR1,
NUP93, NUS1P3, OXA1L, PAXBP1, PHGDH, PLSCR3, PPAT, PSMA7, PSMD2, PSMG1, PSPH, PTPRK, RAB3GAP1, RALA, RECK, REG1CP, SESN1, SFN, SGCB, SH3BP5, SKIC2, SLC25A14, STAT3, STAT5B, TASOR2,
TCERG1, TP53BP1, UTP25, WASHC5, YJU2, ZNF160, ZNF586

Gene set: CPC018 A375 6H-doxorubicin-10.0
